# LJP006 BT20 3H-NVP-TAE684-1.11

Organism: Homo sapiens
Source: Enrichr library LINCS L1000 Chem Pert
Set type: genes differentially expressed after treatment with a drug or compound
Resource: https://clue.io/

Up-regulated or higher (21):
- HAL (histidine ammonia-lyase)
- TFF1 (trefoil factor 1)
- NR3C1 (nuclear receptor subfamily 3 group C member 1)
- TSKU (tsukushi, small leucine rich proteoglycan)
- REG1B (regenerating family member 1 beta)
- VCAN (versican)
- SULT1C2 (sulfotransferase family 1C member 2)
- DEFB1 (defensin beta 1)
- TSC22D3 (TSC22 domain family member 3)
- TFAP2A (transcription factor AP-2 alpha)
- CERS6 (ceramide synthase 6)
- ADD3 (adducin 3)
- REG1A (regenerating family member 1 alpha)
- SMAD1 (SMAD family member 1)
- S100P (S100 calcium binding protein P)
- AREG (amphiregulin)
- DEFA5 (defensin alpha 5)
- GREM1 (gremlin 1, DAN family BMP antagonist)
- SH3BP5 (SH3 domain binding protein 5)
- PCCA (propionyl-CoA carboxylase subunit alpha)
- REG3A (regenerating family member 3 alpha)

Down-regulated or lower (19):
APOC1, BGN, CD40, CDH11, CHST1, FN1, GADD45B, GRIA2, KRT15, KRT4, KRT5, KRT6A, PIP, SNAP25, SPRR1B, THBS2, TM4SF1, VSNL1, ZBED2
